Organism: Homo sapiens
Source: Enrichr library L1000 Kinase and GPCR Perturbations
Set type: genes differentially expressed after knockdown, knockout, mutation or overexpression of the named gene
Resource: https://clue.io/

Up-regulated or higher (300):
LLPH, PAN2, CELA3B, ZNF207, ELAC1, ETV3, LRRN2, IAPP, LTC4S, PGK2, FAM215A, KCND1, TTLL5, RBM12B-AS1, RARB, GUCA1B, OSBPL10, NUP214, SETDB1, GPR45, CHRNA2, GOLGA6A, FGF21, VN1R1, TUBBP5,
RAB40A, NABP1, XRCC6, MAPRE2, KIF5C, MYT1, FLJ11710, SMIM2, HLA-DRB4, PCDH7, ITGB1, REV3L, CYP1A2, ACTL7A, NMUR1, CDX4, PADI4, LINC00339, PHF10, LY75, OR7E24, MSANTD2, RRN3P1, KRI1, LEMD3,
CFAP70, TUSC3, GHR, CCZ1, H4C6, RAD51B, KANK1, TAAR3P, FETUB, FAM149A, GRIK2, TRPC7, RADX, GPR4, FCAR, CIITA, AMELX, ZNF43, CMKLR1, HYDIN, TNP2, TNXB, LPAL2, CTLA4, CNR2,
TEX41, GLRX, CTAGE9, HUWE1, GPR85, ETV1, BCL2L2, DRD3, NCK2, GPATCH4, GJA9, MYL9, JPH3, FYN, MCTP1, MT4, ZSCAN12, IKZF1, SLC22A7, LILRA1, CADM3, ZNF292, TPD52L1, INSL6, HOXD12,
FGF8, COQ8A, EEF2KMT, RGN, NKAIN1, KIAA0087, NXF2, MST1, MAPK4, CCDC93, TMPRSS5, OPRL1, OMP, MGAT2, SOX14, AZGP1P1, CHRNB3, ZNF500, TCL6, CDK8, MTNR1A, SNRPN, MYL12A, SMAD5-AS1, TINAGL1,
SLC16A8, MIR600HG, FAM182B, SLC38A7, ASMT, RAB11FIP1, GARNL3, MAP3K2, C8A, MYEF2, KLKB1, LHFPL6, CLCN2, TRPC3, KIAA1654, DZANK1, APOBEC3G, CHRNA4, PPM1E, LCT, RGS11, RASSF4, FAM120C, ZBTB48, CYP4F8,
ACOT11, PTPRJ, CHD2, UTF1, LY6G6E, CD2BP2, ZNF331, CABP2, DRICH1, KLRG1, TMEM63A, PAX3, NUDT7, CDK9, PTCRA, CYP2A7P1, CGGBP1, WSCD2, ERAP2, KRT84, ZNF528, RAP2A, STX2, RPS2P45, JADE3,
DHX29, MMP27, NPEPL1, NCS1, DYM, TMEM238L, SOX1, CFAP68, SLC44A1, PSG1, CTAGE1, KCNJ14, GFPT1, ST3GAL6, LATS1, RFXAP, PCDH11X, NFKB2, DOT1L, BAIAP2, E2F2, UCP1, YTHDC1, OR7C1, PRDM12,
GLT8D1, PPP4R4, RIMS2, TK2, KIR2DS4, PNISR, TAS2R14, LOC100287590, PTGER1, ERMAP, ATP1B4, KRT19P2, IMPG2, KLHL1, DEF6, ZC3H7B, BTN1A1, TBC1D29P, MAPK11, GUCY2D, SPTBN5, TMEM212, F11R, FAM13C, ACSL6,
PIWIL2, RAP1GDS1, IRGQ, MTOR, FLT3, RPL7, SLC25A30, PTGFR, HOXA2, GTF2A2, TEF, H6PD, SOX30, LINC01711, PDE6C, DGLUCY, DLX6, H4C4, GLRA1, LOC100130741, ZNF337, MRM1, ZNF747, REPS1, BRSK2,
TCF4, ZBTB1, ADGRE3, SP4, HPR, OMD, SLC24A1, REM1, MBTD1, DIDO1, LHX1, CCAR2, H3C6, CACNG5, EIF5A2, MS4A2, KHK, EPHA1, MARF1, BCCIP, ZNF629, IFNA10, POM121, MYO7B, STAT5B,
HABP2, PIP4K2B, NRG1, GREM2, HPS4, NMT1, DCLK2, WHRN, NACA2, TLL2, FBXW11, F2RL3, HLA-E, TIGD6, KLHL29, PCDHA2, LENEP, ZNF205-AS1, TRAF3, TBX6, ICA1, CCT8L2, SPICE1, CRACDL, JRK

Down-regulated or lower (300):
AAK1, ABO, ACAA2, ACAD10, ACADVL, ADGB, ADM, ADRA1D, ADRB1, AGPAT2, AIMP2, AKAP7, ALDH6A1, ALKBH4, ALOXE3, ANKRD40CL, ANXA2, APEX1, ARSB, ASTE1, ATMIN, B2M, BBS7, BEGAIN, BMAL1,
C14orf93, C1orf50, C1QBP, C2orf42, C2orf72, C5orf22, CARMIL1, CASR, CBLIF, CCDC59, CCIN, CCT5, CD63, CDCA8, CDH7, CDHR2, CDK19, CDKL2, CEBPB, CENPF, CEP15, CEPT1, CIAO2B, CIB2, CPS1-IT1,
CPT2, CRK, CSNK1G2, CSTPP1, CTDSPL, DCP1A, DDX47, DENND1B, DHX57, DKKL1, DOHH, DOLK, DPF1, DR1, DUSP13B, E2F1, ECE1, EDC4, EHBP1, ELAC2, EPHA5, ETV7, EXD3, EXOC7, EYA3,
FAM162A, FAM174C, FAM53C, FANCC, FARS2, FAXDC2, FECH, FKBP4, FOXO4, FXYD6, GAPDHS, GIGYF2, GJA1, GLRX2, GLUD2, GLYR1, GPR135, H2AX, HBZ, HCRTR1, HEMK2, HIF1AN, HMGB1, HMGN5, HOXB8,
HS3ST3B1, HSD17B11, HSPA1L, HSPA5, HTR1D, HTR3B, HUS1, IDH1, IFIT5, IFNAR2, IGHG1, INA, INHBB, INO80B, IVD, KATNB1, KAZALD1, KCNF1, KCNK7, KIFAP3, KLF12, KLHL18, KPLCE, KRT18, KRT38,
LAMTOR5, LANCL1, LDHAL6B, LGALS1, LIG3, LLGL2, LOC157627, LSM5, LUC7L2, LYRM4, LZTS3, MEAF6, MEP1A, MGA, MKRN3, MLYCD, MRPS28, MSH3, MTMR10, MTUS2, MUS81, NAA15, NAGPA, NARS1, NCKIPSD,
NDUFA9, NDUFAF5, NECTIN1, NIN, NME1, NME6, NMNAT2, NOX5, NPTXR, NTSR2, NUP160, ONECUT2, PAGR1, PCSK5, PCYOX1, PDE1C, PDE3A, PDE3B, PDLIM4, PECR, PFN1, PHACTR4, PHAF1, PHB2, PHF20,
PIM2, PKNOX2, PLCH1, PLD1, PLK4, PLSCR3, POLDIP2, POTEKP, POU4F2, PPIB, PPIH, PPRC1, PRAMEF11, PRPS1L1, PSMB5, PSMB6, PSPN, PTPN6, PUF60, PYCR3, R3HDM1, RAB20, RAB27B, RABGGTB, RABL3,
RAD54L, RAPSN, RBFA, RBM17, RBM38, RCE1, RCHY1, RECQL5, RGCC, RHOBTB2, RITA1, RMI1, RND3, RPL11, RPN1, RPS10, RPS13, RPS18, RPS3, RPS8, RRH, SARS1, SCGB1D2, SCGB2A1, SDC1,
SEC14L1, SEMA4G, SETD1A, SETD2, SHCBP1L, SIGLEC8, SLC12A5, SLC13A1, SLC22A11, SLC25A6, SLC27A5, SLC35C1, SLC39A9, SLC50A1, SNRPA, SNRPD2, SOCS7, SP1, SPCS1, SPON2, SPRYD7, SPTLC1, SRSF7, STAT3, STUB1,
SUMO2, TACC1, TACO1, TADA2A, TADA3, TEX2, TFAP4, TFB1M, TGOLN2, THG1L, TIMM9, TIMP1, TMEM209, TMSB10, TNFRSF1A, TNFSF11, TNNT2, TOP3A, TPI1, TRAF3IP3, TRPM3, TTC23, TUBA8, TWSG1, TYMS,
TYW1, UBE2D2, UGT8, ULK4, UNC45A, UQCR10, UTS2, VIM, VPS50, VPS53, VPS8, WDR25, WDR4, WNT10B, YBX3, ZFP64, ZFPL1, ZFR, ZIC4, ZNF142, ZNF189, ZNF24, ZNF280A, ZNF41, ZNF484

Gene list: ADRBK1 knockdown 96h A549
